Set: BRD-K63579322
Species: Homo sapiens
Database: Harmonizome dataset LINCS L1000 CMAP Chemical Perturbation Consensus Signatures
Set type: small molecule perturbation
Association: gene-small molecule associations by differential expression of gene following small molecule perturbation
Measurement: gene expression by L1000 assay

Increased expression (334):
ZBTB24, ADAMTS12, NEU3, ATP1B2, AGFG2, KRT32, SH3BGRL, PHKA1, KIRREL1, TAS2R3, NTNG1, GABRB1, DSCR4, FAM120C, COQ6, MAPK10, TRIM14, LINC00474, FAM90A1, FYB1, SP140L, SSX2IP, NUP62CL, RYR3, MAPK1,
MGST2, ASTN1, ZCCHC2, TEX15, BLVRB, PKDREJ, HMGN1, BCO1, PIN4, ZNF235, OR10J1, RHPN1-AS1, ADORA3, KPNA1, PDE8B, H4C1, GPC5, EPHA5, AGRP, OR12D3, FGF14, ADTRP, IFNA14, GLOD4, SMAD5-AS1,
PTPRF, TUBAL3, CCDC82, TULP2, FABP7, DPF3, AZGP1P1, AVPR2, NEK2, GDF9, NXPH4, TAS2R8, SNRPN, DPEP2, CD164, ARNT2, XPNPEP3, CD4, GALR3, POU2F3, ANKH, PPM1E, CA7, C1orf21, ACTR3B,
CHRM2, ADAM22, PEX11A, TAAR2, IPPK, UNG, PGK1, DGKG, RFPL3, CNNM1, KCNIP1, CACNG1, TAAR3P, CROT, SYNCRIP, NECAP2, FZD7, COL8A2, PUM2, GPATCH4, GRIA4, UTP6, SRRD, KREMEN2, ORC3,
PMFBP1, MT3, USP18, MGAT4C, FAM234B, EFR3A, RLBP1, WNT16, DCLK2, SIGLEC1, MCHR1, ATP4A, LYZL6, IFNA21, G3BP2, PROZ, CDADC1, AHDC1, MPHOSPH6, C1QB, ACSBG1, CRKL, FOXE3, OR2B2, PLAC1,
SNTA1, FGF2, OAZ3, SLC30A3, SLCO1C1, COLEC10, DCAF6, HIRA, SLC1A1, SLC16A10, IPO13, HCRTR2, TTLL7, MATCAP2, STAB2, UFD1, CROCCP2, USP10, DNASE2B, P2RY4, CRYGA, BRINP3, TMEM147-AS1, IKBKE, PCMTD2,
ACTG2, MAGEB2, GRAMD1B, NAIP, NBEA, GABRA4, PTPRK, SYNJ2BP, SORCS3, PHEX, SLC22A4, CD44, HHEX, KLRG1, ZFP30, MANBA, KRT85, LLPH, PTGES3, ARSF, YWHAH-AS1, CALML5, DCT, TXN2, FPR3,
RPL23AP7, CHRNA6, SEMA3E, LINC00939, LY6G5C, GGT1, SOSTDC1, NR2F1, SLC8A1, MYL4, HTN3, KCNV2, CABIN1, TRPM8, NALF1, OR3A1, UBR2, AIRIM, DCAF16, CRB1, NPAP1, MAPKAPK5-AS1, ITPR1, ABHD3, NR5A2,
MEIS2, TDRD1, CTAGE11P, IFNA16, PAGE1, TRADD, MTHFD2L, MGAT4A, HSD17B2, GOLGA6A, CDCP1, NUP214, STAB1, OR2J2, CCR4, ADAMTS6, POLR1HASP, FCGBP, KCNJ16, ADAT1, KRTAP5-8, MMP20, HRH4, CDC27, KAT2B,
CA5A, PVT1, RPUSD2, DDX3X, NAA11, EOLA1, ZNF205-AS1, FOXF2, EPCIP, TRIM45, MSR1, SPOP, ZNF324, TAS2R1, ZNF280B, POLE, RFWD3, POM121L9P, DNAJA1, GSE1, LUZP4, SOCS6, DNAH9, GABARAPL2, HTRA1,
CKS1B, CD1E, SMPDL3A, RPS6KA6, SLC45A2, IDH1, INPP5K, PRAMEF10, GPR31, TXLNG, FGL2, ZNF74, LCT, LRTM1, PSMC2, CD59, GLIPR1, LAMB4, PTEN, GRIN2C, ZNF207, TCP10L, SOX30, ODAM, PPARGC1A,
TRPA1, CROCCP3, SELPLG, NPL, RIC3, GYPB, BANP, G6PC2, CRCP, SDAD1, MCCC2, NECAP1, B3GALT1, LIMCH1, PXMP4, GLRA1, ACTL8, CPVL, CCDC88A, BLM, ZNF507, ZNF281, F8, KIF4A, ITGB1BP2,
USP15, NALF2, ATP1A2, EXT1, LMOD1, SLC4A4, EMC8, TRAF3IP3, MCAT, TIMM8A, MIR9-1HG, PPBPP2, KRTAP5-9, ARHGAP25, SMG7-AS1, STX4, CENPBD2P, APOC1, HLA-DPA1, PWAR5, SMPD2, NUDT7, PIAS1, TREML2, SHQ1,
KIF20B, IQSEC2, UBE2G1, IFIT5, ZCCHC4, GNMT, PRPSAP1, COMT, RNF17

Decreased expression (236):
RBM6, APOBEC3F, CYTH3, TNFRSF14, IRF4, SLC35C1, TRO, LILRB3, PAOX, P3H3, SLAMF7, ADRA2C, SEMA3B, PLXNB1, VGLL3, PCDHB12, DHRS1, HACL2, CD226, COL16A1, ITPKC, POFUT1, RNF126P1, CSTPP1, SOX4,
C14orf93, LAPTM4B, ACP2, SLC38A12, RBBP8, F7, AMOTL2, CTCF, POLL, EGFR, THOC1, STX11, PRDX4, FMNL1, KCNK15, IL22, PCK2, IMPDH2, EPS8L2, IHH, FNBP4, PALM, TBC1D16, KIF1C, PRPF31,
PSMC3, LAX1, CES1P1, ALPL, ACTB, ARL4D, PDE1A, BAZ2B, DKKL1, CLDN3, GNL1, BTN2A3P, RABAC1, LOXL1, AGPAT2, SCNN1A, RMND5B, LMCD1, CACFD1, CREB3L1, DDAH2, RFX3, TBC1D2, EGFL6, NNMT,
SEM1, B4GALT7, TOP6BL, ENTPD6, ADAMTS5, TFF1, GPN2, IGFBP2, ECPAS, IQSEC3, OPA3, ARHGAP1, INO80B, PTGES2, SOX12, PPA1, CLASRP, IQCC, GNA15, ZNF768, PEAK1, SCRIB, ZNF337, CEACAM5, CORT,
ASXL1, GAB2, WSB1, COG4, KAT5, NDST2, LAMC2, NUCB2, DMAC2, POU2AF1, CYP2W1, GNB1, BEST1, COL5A2, NECTIN2, IFT54, TRIP10, NSD1, RNLS, KIF13B, TALDO1, CH25H, GSDMD, CDS2, OGFOD3,
PIGZ, PTGIR, PGGHG, RPL29, MCC, GUCY1B1, MOCS1, TSEN34, PPP1R16B, KIF1B, SETDB1, P2RX4, POLR3D, DDX54, CDK18, KYAT3, PEX10, OR10H1, HCG9, ARFIP2, DSPP, STAT5A, KLC2, MSL3, ZNF133,
THEM6, TP53TG5, MATN1, PDZD8, DMC1, TGM1, KCNG2, MAG, SMARCD1, ENC1, KCNA10, POMT2, DBN1, UBOX5, OXT, GPAA1, ME3, SPON1, NFKBIA, RRBP1, DCUN1D2, WIPI1, FOXO1, RAB2A, GTF3C5,
SLC30A9, P3H1, SH3PXD2A, MANF, SLC67A1, TINF2, YIF1A, ERF, LTA, C11orf24, SIGLEC5, CENPB, LAMB3, VWA8, TSPAN14, CTIF, SEH1L, KHDRBS1, RBM15B, PCBP4, STK11, PER1, TUT1, LPGAT1, SLC1A5,
IL5RA, FMO2, DHX34, PTPN2, TFF3, UNC45A, RABGGTA, TUBB2A, FBL, PEX14, DVL1, DAG1, MPPE1, PLCH2, DHCR24, SERPINA1, PAX2, TMEM176A, EBF2, WARS2, STMN3, C10orf95, SMARCA4, TRPC4AP, CST3,
SF3B4, DSC2, PHC2, EIF4G3, H6PD, ZDHHC18, VCAN, CDK5RAP2, RIN1, TECPR2, MAP4
